A549_GSK-LSD1 2HCl_10µM_24h
Homo sapiens, Harmonizome dataset Sci-Plex Drug Perturbation Signatures

GSK-LSD1 2HCl 10µM perturbation in A549 cell line at 24h timepoint (Sci-Plex)

Set type: drug perturbation
Association: gene-drug perturbation associations by differential expression of gene following drug perturbation
Measurement: gene expression by RNA-seq

Increased expression (500):
FTL, SCD, AKR1B10, KRT8, GPX2, ALDH3A1, MUSK, AKR1C3, PKM, AGR2, IGFBP4, GAPDH, RAB10, NQO1, KDELR1, FN1, AKR1C1, FTH1, FADS2, KRT18, UBL4A, LRP10, ERC2, NCOA3, ATP1B1,
AHNAK2, RPS2, TMBIM6, GNPDA1, CALR, ITGB1, SYNE2, CA12, LDLR, MPRIP, CTSD, AKR1C2, CD151, SSR2, BRI3BP, LRRFIP1, TRAM1, USP9X, NUP98, SDC1, S100A6, TM4SF4, MGST3, MLEC, EIF4G3,
MAP1B, CBX5, CNTN1, CST3, RPL15, CAPNS1, BMPR2, ALDH1A1, MAST2, IGF1R, TM4SF1, LDHA, GNB1, RPL37A, RPL23, MEGF8, ROCK2, IKBIP, BSG, EPHX1, TM4SF20, SHTN1, ARSD, PHB1, CD81,
ITM2B, LHFPL2, ATP2B1, ENO1, SMG1, KIF3C, RPLP1, TSKU, MARCKS, YWHAB, CYP2S1, PDZD8, TAF2, DSG2, SLC12A2, ASPH, NAP1L4, GCNT2, HCFC1, PCYOX1, PDIA6, LOC112694756, DIAPH1, ADIPOR2, CDC50A,
PRKAG1, ALDH3B1, GTF3C1, GULP1, ASPM, SFTPA2, STAU2, H3-3B, PDS5B, RNF213, PLPP1, SPINT2, RTN4, NRCAM, DCBLD2, ATP2A2, SERINC3, CCDC88A, CD59, SLC35F5, PRRC2C, PTMS, BASP1, MGST1, SLC7A11,
ZFHX3, TOB1, EEF2, AAK1, TMEM131, SUPT16H, MAP7, ABHD12, SAMD5, MSH3, PIR, AUP1, MRPS5, DEK, NCEH1, EVA1C, ACADVL, MAPKAP1, APLP2, MAGED1, ARHGAP11B, RNF19A, PDS5A, ABCC2, CNTLN,
TVP23B, RPS4X, SMIM44, MSI2, UBE2M, KPNB1, UCHL1, EPS8, ZC3HAV1, CLTC, ERC1, TPM3, THRB, HMGCS1, HSD17B12, YIF1B, UBE2H, NEB, LGALS3BP, PLOD3, SH3D19, LY6E, LRIF1, GPATCH8, RPS19,
ZNF251, RDH11, TP53I3, GCLM, HNRNPU, CAP1, DYNC1H1, AFTPH, XBP1, CLASP1, KIF21A, IDI1, CYRIB, RPL30, HACD3, FMN1, MACROD2, IGF2BP1, TNFRSF10A, SLC25A21, BICDL1, ZNF280D, CEP350, STOM, CLDN2,
LCLAT1, PUM1, P4HB, DNA2, HSPD1, MYO1B, MYH9, RPL7, MSRB3, ABHD2, OS9, S100A4, ENAH, NELFCD, GCN1, HSPA4, SNRPA, MTHFD1, ABTB3, TMEM106B, SMYD4, TOMM70, RPS17, PMEPA1, SPATA6L,
HMGCR, KIAA1549, RNF24, PSMA3, NUP88, TPM4, FAM91A1, ATP5MC2, GANAB, GCNT3, JUP, CYB5B, PDIA3, HNRNPUL1, CCND3, STAG2, DHX30, KIF18B, IKBKB, PAPOLA, FRK, SLC38A10, STRBP, NRM, ARHGAP24,
WBP11, KMT2A, PHYKPL, FEZ2, PLEKHA6, DNAJC10, TASP1, OSGIN2, CEACAM6, GSTK1, FBXW11, HADHA, RDX, RPL8, G6PC3, TUT4, PIAS1, LAMP1, WBP1L, CEP250, IL6ST, MAPK14, NOP56, CD46, ARRB2,
SYNGR2, POLR2A, GMCL1, RPL35, TBC1D4, PPM1B, S100A10, SPRED2, YEATS2, AKR1B1, NCKAP1, SEPTIN11, GRB2, GSK3B, CADPS2, CARMIL1, LARGE1, TNPO3, PITPNA, TAPBP, MELTF, ATP5MC1, BRCA1, DYNC2I1, LRP6,
DPP9, CEP128, CRK, LAMC1, NEDD9, TRIP11, DGAT1, WASF2, PEAK1, LTBP1, TPM2, GOLT1A, LAMP2, ICE1, RBBP8, GOLM2, HM13, LARP1, RPS6, RPS27, PPM1G, TUBGCP2, DHCR24, CCAR1, CLCC1,
DLGAP4, DDOST, PCLAF, TUBB, AHSA1, ATP5MC3, REEP4, TMTC3, KCNJ14, COX8A, LSM8, RANBP17, SELENOI, HSPA14, SIGMAR1, TMEM109, MYO5A, ATRAID, SLC39A7, HACD2, RPS20, PSMA5, SLC31A1, CENPP, CCT7,
ALCAM, CLPX, LONP1, FDFT1, SKAP2, CNIH1, PDE1A, AP2A2, ARPC2, TM7SF3, ZSWIM6, OSBP, BRD3, PCSK7, WDR45, HMGA1, SLC1A5, PRDX4, KIF5B, GTF3C2, SQLE, DEPDC1B, ATP6V0A2, HSF1, PSMC5,
PCDHB16, NIN, RPL31, F11R, DHCR7, NUDT5, SLC2A6, NARS1, MARK2, GOLPH3, STIM1, TTLL10, TIPRL, IDH3B, TPGS1, VRK2, YWHAZ, NECTIN2, FOXRED1, ATXN2, HERC4, VMP1, EMP3, PRRC2B, MRPL13,
ELOVL6, MAP2K1, PARP14, GSK3A, TM9SF3, YBX3, PVR, MTDH, LMAN2, MRPS18B, UBE2Z, PBK, CD24, RNPEPL1, SUMF2, BCAT2, INO80, RPL34, TRIM56, ORMDL2, ACLY, SRSF3, TMEM43, PIGL, EMC10,
VDAC2, TNFAIP2, RAB21, SLC35F6, COX7A2, F2R, DNAJC22, CSNK1A1, PSMA7, USP7, PLP2, DYNC1LI2, SRGAP2, BCCIP, MTOR, TRIM16, SLC16A3, ZFAND5, ILF3, RBPJ, JMJD8, GRN, ANAPC16, ATL2, PPP1CA,
AP2S1, SLC7A5, ABLIM1, DLG1, RAB15, NR4A1, EIF3I, TLK1, URB1, LRPAP1, ZNHIT1, RNF187, MECP2, POMT2, FBXO36, MARCHF5, NUDC, SCARB1, PUM3, PTPRJ, HSPH1, PA2G4, CD109, EIF5B, ERGIC2,
CEP83, PACS1, SPAG1, DNAJC11, BRD2, UGP2, SEM1, RNASEK, HACL2, TNFAIP1, VCP, MLKL, UTY, ITPRIPL2, ARHGAP29, GGCX, ATP5F1B, IBTK, KIF15, MTRR, PDCD6IP, TMC7, CEBPZ, MAP4K4, SSR4

Decreased expression (500):
PDE4D, NRG1, ABCC3, WWOX, TBC1D8, DOCK5, PSD3, ABCC1, MED13L, CMIP, ARHGEF28, CUX1, ABCC4, PDE10A, ANXA2, BIRC6, EHBP1, TAF15, PTK2, SIPA1L3, KRT81, CACNA1D, JMJD1C, TFPI, TXNRD1,
EML4, DIP2B, DENND5B, THSD7A, KANSL1, ITGA3, GNAQ, BABAM2, DAPK1, FAM107B, TTC28, MYO1E, RORA, FAF1, RPS6KA3, RBPMS, BICC1, IGF2BP3, FOXP1, ZNF609, ETV6, STX8, ARIH1, SEPTIN6, MUC5AC,
OSBPL10, TCF12, PAFAH1B1, SLC35F3, ARHGAP26, PDE8A, FBXL17, PACSIN2, TUBGCP5, MYO10, SETD5, PAWR, SEC11A, SIK3, TNPO1, ZFAND3, PARD3, SBF2, TOP2A, WWC1, BMPR1B, MTUS1, FGD6, ASAP1, KIF13A,
ENSA, SERPINE1, TEAD1, FHIT, LUC7L, KIF13B, SUPT6H, RRAS2, TAOK3, HLCS, NPLOC4, EXOC6B, METTL16, ZCCHC7, ARID1B, RERE, CERS6, TBC1D22A, YWHAE, SON, ARID2, PBX1, TMCC1, CSGALNACT1, HP1BP3,
CREBBP, RABGAP1L, ITCH, AK1, SBNO1, RAB3B, GPRIN3, ST6GAL2, SPPL2A, DENND5A, CAPZB, NCOA1, COA1, RPL18, MYOF, HECTD4, AHCYL2, VCAN, ARHGAP32, GLG1, RIOK3, VCL, ATXN3, KDM2A, RBM6,
MYO1D, MFHAS1, LONP2, IQGAP1, CRIM1, SPG11, SMURF2, FZR1, AKAP13, GPC6, ANKRD11, SCAPER, WWTR1, SKIL, RALGAPA1, HNRNPC, SLC7A6, FCGBP, HIP1, WAC, CAPN2, AFAP1, PPP4R1, TFF1, CDC42BPA,
YARS1, MLPH, AGAP1, USP3, TMEM65, NEBL, TMSB10, GPCPD1, ZNF644, TNKS, PAPPA, ZBTB20, VEZT, THSD4, PLD3, PTCD3, LRBA, NT5DC1, PALLD, PHACTR4, PICALM, AMBRA1, USP53, PTPRM, ADAM10,
EML2, PTBP3, UBE2E2, KAT6A, CDK13, CP, ADGRG6, ECPAS, MKLN1, AFG2A, MAP3K3, ASH1L, PITPNC1, KMT5B, SRPK2, FOXK2, NFE2L2, VPS53, CAMKMT, HSPA5, SLC23A1, UBP1, MUC5B, LMBR1, UTP4,
ATXN1, PPARG, RNF149, GLS2, NF1, SLC25A2, TNS3, FCHSD2, UGGT1, RAB3GAP2, SLC3A2, NSRP1, SUMF1, KDM5B, IRS2, LITAF, MRPS34, CPNE8, AATF, TACC1, NKAIN3, COG5, KCTD20, RHPN2, ZNF148,
PTPRA, TMOD3, HERC2, CUL3, ATOSA, CDC27, ANXA1, ARMC9, EZR, PLEKHA5, CLASP2, HSPA9, NFX1, KANK1, SEMA3C, RPS5, LPCAT3, BCAS3, COPA, RARRES1, PSMD8, AQR, LARP1B, NSD2, MACF1,
AKT3, CCDC57, NBAS, PFN1, WDR41, CBFA2T2, KCMF1, XPO1, SMC4, SFSWAP, NSD1, SLC4A7, RPSA, SND1, TUBD1, RABEP2, KRT7, NUMB, PPP2R5C, NSMCE2, ARHGAP42, RPTOR, ANKRD27, FRMD3, SLC38A1,
NBEA, DCAF10, GNB5, FUS, POLG2, GPATCH2L, CHD8, ARNT2, SFPQ, GBE1, USP25, MAP4K3, SLMAP, CDC123, DSCAML1, CLHC1, RGS20, FAF2, LRMDA, NEDD4, SETD2, MYO9A, EEF1D, PPP1R12B, PM20D1,
FAM222B, ZNF518A, GSR, ATP6V0A1, MIB1, DBF4B, PHACTR2, FLNA, ULK4, TGOLN2, TNFRSF10B, URI1, DTNB, UGDH, RASSF8, LLGL2, PRG2, GPBP1, HDGF, SRSF10, KDM6A, AKAP12, GPR135, SRGAP1, SHANK2,
FLNB, SCAF11, NPC1, CTPS1, ABCF2, CNKSR3, MISP, UBE2K, UBAP1, TCEA1, ANKRD36C, SF3B1, P3H2, PSAT1, SERPINA2, SNRNP200, DUSP16, UBE2O, TRAP1, GTF2IRD1, PRELID2, GGNBP2, GSPT1, MRPS35, ADAM17,
PRPF40B, XPR1, USP48, PDE3A, CHD7, EPB41L4A, RHOF, ARB2A, ANKRD36, LMNA, PSMB7, XPO7, PCBD2, PHTF1, DGKH, STAT3, ESYT2, ARL17B, BRWD3, SNX4, OPA3, FNBP4, ANXA4, KLHL8, SLC22A23,
KIAA1328, TRNP1, CDS2, DNAAF9, HMGA2, NDUFS1, JARID2, ZMYM4, PTEN, ADD3, TRIO, RARS1, PDE8B, NPTN, LRCH1, RBM23, TMEM230, AHNAK, NR1D2, PSMD1, TTC17, CEP290, LRRK1, NRIP1, SCFD2,
IPO9, NINL, NCOA2, TOP2B, AZIN2, BHLHE40, MKI67, SEC31A, HELZ, CPLANE1, SDCCAG8, NOP2, UBE2L3, SECISBP2L, MTRFR, OPHN1, DCAKD, RNF111, SS18, GLI2, PHF12, SLC39A10, PCNX1, HNRNPF, CCDC138,
IARS1, FBXL20, NARS2, RASSF3, CHD1L, CHORDC1, NRF1, MRTFA, MACROH2A1, PPP2R2A, FBXO11, NFAT5, CENPE, ZNF37A, RHBDD3, DUSP4, OTUD4, ACAP2, MYO18A, KMT2E, LRCH3, FTO, HSPA8, FILIP1, CNKSR2,
GRAMD1B, MLXIP, ACTR3, TMEM41B, PRKCE, RHOBTB3, NFIB, LANCL1, PABPC1, SMYD3, TPGS2, NUMBL, IGF2BP2, WDR12, HSPG2, USP47, FAM13B, CSPP1, MTREX, MORF4L1, MYO9B, CCDC91, SRFBP1, KIF18A, CDK5RAP1,
USP13, SAMD4B, MED27, TNNT1, WDR59, PDE4B, TXNDC15, TOM1L1, HPCAL1, SUPT3H, TRAF3, TGFBI, ELOF1, NONO, SLC49A4, MEGF9, ATP9B, TMEM117, MEIS3, XRN2, PRICKLE2, RANBP10, NUP214, TNKS2, PCED1B
